Organism: Rattus norvegicus
Source: Enrichr library TG GATES 2020
Set type: genes differentially expressed in rat or human cells and tissues after a compound
Resource: https://toxico.nibiohn.go.jp/english/

Genes (96):
Dnajc12, LOC102555400, Thoc5, Rapgef4, Irf6, Ablim3, Gar1, Myo18a, Tpm3, GM4961, Vbp1, Slc22a8, Slc13a3, Eva1a, LOC102554026, Cav2, Eef1akmt2, Dao, Cxcl1, Hexd, Trak2, Zcchc24, Bcas3, Tp53inp1, Gtpbp4,
Slpi, Spink1, Masp2, LOC100912093, Ikbip, Tsku, Nt5e, Pnisr, Pola1, Ptgr2, Gadd45b, Stbd1, Rwdd3, Zfp207, Tent5a, Kif22, Pilra, Nol8, Lpin2, Slc10a2, Fitm2, Nr1i3, Akap8l, Man1a2, Rerg,
Coq10b, Crym, Rbm5, Ube2h, Chn1, Sh3yl1, Pmepa1, Msantd2, Pold3, Kank1, Slc46a3, Trmt61a, Zfp764l1, Xiap, Por, Zfp292, Ccdc77, Bmf, Hmgcr, Klf2, Isg15, Ccng2, Slc24a1, Hmox1, Osbpl11,
Nim1k, Plcxd2, Tyw1, Slc13a4, Id4, Sds, Alas1, Krt19, LOC100912167, Mmd2, Cd38, Tbc1d23, Stn1, Tcf7l2, Nek9, Kng2, Rab40b, Lyst, LOC102553917, Klhl42, Dipk2a

Gene list: 3hr cyclophosphamide
